Organism: Mus musculus
Source: Enrichr library RNAseq Automatic GEO Signatures Mouse
Set type: genes differentially expressed between conditions of a GEO RNA-seq study

Up-regulated or higher (250):
Slc18a2, Fscn1, Lrrc8c, Hic1, Itpkb, Phldb1, Mc5r, Nog, Socs2, Gm3973, Bhlhe41, Prune2, Tmem158, Syt15, Abcc1, Osbpl3, Sh3gl3, Sh3rf2, Fnbp1, Col5a3, Plxnd1, Tbc1d4, Runx1, Nav1, Ecm2,
Parp8, Wdr47, Cpd, Asap2, Dip2b, Septin11, P3h2, S1pr3, Pcdhb16, Slc41a3, Carns1, Brsk1, Fzd9, Islr, Pcdhga8, 3425401B19Rik, Adamts17, Ralgds, Btnl9, Sox11, Plekhg1, Tcf4, Mgat4a, Zfp114, Adcyap1r1,
Igsf1, Ksr1, Fer, Tshz3, Syt17, Mex3a, Olfml2a, Adgrg5, Marcks, Ppp3ca, Slamf1, Nr1d1, Gm9403, Egr1, Tmem181a, St6galnac4, Arhgef25, GM20721, Fst, Dock6, Gm6206, CCL21C, Arhgef2, Patz1, 1700109H08Rik,
Atxn1, Prkg1, Dach1, Pdzrn3, Ucn, Caprin2, Fmnl3, Sox18, Zc2hc1a, Ccdc88a, Serpine1, Dlk1, Slc25a24, Tbc1d19, Rnf150, Prr32, Snrpn, Avil, Emp2, Dnase1l1, Ier5, Zfp46, Itih5, Cdc5l, Nkain1,
Rasa4, Sorl1, Obsl1, Snai1, Acap3, Tspan2, Angptl2, Atp2b4, Col15a1, Dchs2, Pcdhb21, Zdhhc1, Loxl2, Pdgfa, Strada, Elp1, Il20rb, Zfp26, Itga6, Emc1, Dgkd, Rbfox1, Nedd9, 4930503L19Rik, Sox7,
Nfatc2, Dot1l, Col7a1, Has2, Dgkz, Nckap5l, Inha, Ckap5, Gm38356, Pou2f1, Fhod1, Zfp532, Tnfaip2, Fbp2, Sgcg, Vwa1, Trpm4, Zdhhc17, Frem2, Kcnt1, Tub, Gga3, Large1, Kctd11, Ednra,
Kcnj2, Pprc1, Slc27a1, Hmcn2, Cx3cl1, Maml2, Scarf2, Tnfrsf22, Cacna2d2, Hes1, Cpe, Socs3, Fus, Lama4, GM11027, Meis1, Lrrk2, Myo9a, Plcl2, D630003M21Rik, Dennd4b, Ccdc186, Nol4l, Slc26a6, Mpzl1,
Frem1, Spice1, Wfs1, Gfra4, Pdgfb, Dcaf6, Smad7, Eda2r, Ophn1, Capn1, Adamtsl3, S100a7a, Sel1l3, Lamb1, Ptprs, Znrf1, AC109138.1, Col22a1, Mtf2, Slc25a27, Xxylt1, Sprn, Lrrc55, Parm1, Ammecr1,
Six5, Sorcs2, Ppp1r9a, Rab15, Clk2, Tnfrsf25, Cspg4, Pde5a, Aplnr, Synpo, Plekha1, Foxd3, Atg16l2, Mid2, Ythdc2, Gpr75, Prrx1, Cx3cr1, Plekhg2, Sncaip, Kcna3, Flvcr1, Phactr2, Zfp783, Ccn4,
Slc25a18, Osmr, Erdr1x, Vmn1r58, Rps6ka2, Gask1b, Tgfb2, Tyro3, Ampd3, Adnp, Sez6, Tnfrsf4, Septin4, Fam110d, Col6a3, Mlxip, Nr4a3, Mpped2, Adam19, Tcea2, Zbtb38, Gabbr1, Rgmb, Htra3, Cyfip2

Down-regulated or lower (250):
C1rl Plk3 Apoa1 Bhmt Sec14l2 Mup7 Asl Mug1 Mocs1 Reep6 Gpld1 Apoh Acaa1b Cyp4a12a Ehhadh Xkr9 Gchfr Albfm1 Aldh7a1 Pemt Rbp4 Ttc39c Inmt Akr1c19 Fads2
Cfi Rapgef4 Lrrc3 Gldc Slc25a13 Ugt1a10 Cyp2c67 Ebp Cyp2c23 Ass1 Serpina1d Gstz1 Ces1d Crp Tmt1b Selenbp1 Wfdc21 Aass Fmo5 Proz Mgam Rhbg Arg1 Gclc Itih4
Ahsg Glyctk Tst Lsr Kmo Slc10a2 Agt Sardh Tm7sf2 Trf Pon1 Nags Tmem86b Gm18776 Slc7a2 Agmat Itih2 Saa2 F5 Ambp Mup20 Etnk2 Abcc2 Serpina1a Habp2
Cyp2e1 Serpina1c Tmem205 C8a Slc6a13 F9 Tkfc Fetub Tdo2 Pklr Cyb5a Saa1 Asgr2 Nrn1 Iqgap2 Gcat Serpind1 Tat Oaf Pglyrp2 Orm1 Mgst1 Etnppl Slc2a2 Tfr2
Aldh1a7 Sult1d1 Scp2 Spint2 Prok1 Srd5a1 Ttpa Adra1b Slc38a4 Lurap1l Sds Nnmt Apoc4 Rida Slc1a2 Sec14l4 Gltpd2 Hoga1 Haao Ces1f F2 Upb1 Igfbp2 Igtp Lpin2
Entpd8 Dnase2b Galm C4bp Gjb1 Pcx Apol9a Cdo1 Aldob Slc17a1 Hpn Gys2 Atp7b Serpina3k Stard10 Prodh2 Pecr Mup3 Mup15 Mal2 Dhcr24 Ttc36 Hs3st3b1 Cideb Gsta2 Acox2
Aldh8a1 Serpina4-ps1 Nipsnap1 Atp11c Akr1c14 Col18a1 Sephs2 Entpd5 Lrit1 Abhd14b Angptl3 Mst1 Tpmt Kng2 Hgd Apof Hsd11b1 Cth Hrg Kcnk5 Iigp1 Gstm6 Nr1h4 Gls2 Hmgcs2
Hsd17b13 Krt18 Khk Ppp1r3b Apol7a Slc17a4 Acat3 Ang Aqp9 Apom Serpinc1 Glt1d1 Fgl1 Faah Itih3 Prodh Gsta3 Cyp2d9 Ttr Ugt2b34 Nr0b2 Serpina1b Cd1d1 Slc16a12 Abat
Slc25a15 Slc26a1 Cutal Aldh1l1 Slc38a3 Pcbd1 Serpina3m Lcat Gck Saa4 Adh1 Krt8 Urah Pbld2 Upp2 Abcc3 Akr1c6 Pgrmc1 Dpyd Sema4g MARC2 Itih1 Apoc1 Qprt Sord
Cyp2c68 Clu Gstp1 Mtarc1 Fah Slc25a48 Mttp Gne Dsg2 Dhtkd1 Slc27a5 Akr1d1 Gckr Il1rap Arhgef26 Cd5l Clec4g Vtn Slc67a1 Cyp2c29 Errfi1 H2-Q10 Adgrf1 Gnmt

Gene set: Pten Dystrophic Muscles Mdx GSE150220 1
Study: GSE150220
